HCRT
Homo sapiens, Harmonizome dataset LINCS L1000 CMAP CRISPR Knockout Consensus Signatures

hypocretin (orexin) neuropeptide precursor. This gene encodes a hypothalamic neuropeptide precursor protein that gives rise to two mature neuropeptides, orexin A and orexin B, by proteolytic processing. Orexin A and orexin B, which bind to orphan G-protein coupled receptors HCRTR1 and HCRTR2, function in the regulation of sleep and arousal. This neuropeptide arrangement may also play a role in feeding behavior, metabolism, and homeostasis. [provided by RefSeq, Jan 2010] (NCBI Entrez Gene Database, 3060)

Link: https://ncbi.nlm.nih.gov/gene/3060
Set type: gene perturbation
Association: gene-gene associations by differential expression of gene A following perturbation of gene B
Measurement: gene expression by L1000 assay

Increased expression (250):
PCNA ANXA3 PLOD2 PHACTR2 ARG1 CALD1 ZBTB38 LGALS3BP IQGAP2 C7 CADM1 SLC39A14 TYMS SEMA3C F5 AMIGO2 MET PBX1 PLCB4 CITED2 LRIG1 NBPF10 DMD LAMB1 AGTR1
VNN1 PTGIS NAV2 CYFIP2 SLC25A46 PER3 SORBS1 CLPX VDAC1 PCLAF IRS1 MAN2A1 RPS6KA5 BCHE TLE4 SLC16A1 GOLM1 ZCCHC14 NNT NOTCH2NLA CAV1 ADH1B SRSF1 RAI14 SCARB2
ATP9A IL6ST COL4A5 DNAJA3 ACKR3 MFAP5 ALDH2 HSD17B2 RBPMS MACF1 MPDZ G0S2 FBN1 FILIP1L GOLGA8A CYP2C8 ITPRID2 ACTN1 MAF ADAM9 DMXL2 TSPAN4 MEIS2 PNN GATA3
HACD3 DKK3 IFI44L DYNLL1 PDE10A WASL ZNF281 AGR2 COL15A1 CHD9 SCG5 DCPH1 GRB14 AHR MS4A4A SLC25A13 SETBP1 ASPH IRS2 ARHGAP29 LGR4 DPYSL3 ABAT TAF1D HSD17B6
WSB1 CXCL9 CHKA PBLD SNX7 PLIN2 PTCH1 FBXO21 MTUS1 EIF4G1 MECOM ADH1C SYCP2 EPB41L4B ATXN7 LYST SHTN1 CEACAM8 GATA6 TOX3 MYRF RERE NIBAN1 PCK1 AUTS2
BEX1 CTSC ENPP1 TIMP1 TRAF5 TGFB1I1 SETD6 NFATC3 CYP2E1 UGT2B15 XAF1 REV3L ANXA10 SMC1A RPS27L ZNF91 DAPK1 CDO1 CCL19 CD36 FLNB ERBIN CAVIN1 SCUBE2 PURA
ADH1A CAB39 PDPK1 CCNL2 HNRNPA3 NEDD4 DSE ITM2A PDE8A CHD7 CREBZF DEFA4 VPS13B BASP1 OSMR PDP1 MMD CCNG1 ADCY9 CROCCP2 HSPG2 MLPH KMT5B SCAF4 SULT1C2
SNAI2 PDGFC CXCL13 SLBP RAD21 SH3BGRL TMED5 THBS1 CYBB WT1 ALB INSM1 MTDH PTGER3 AOC3 ASAP1 HNMT LIMA1 TGFBI GNG11 SOAT1 TSC22D2 C9 PTGER4 LGALS4
SPEN SLC19A2 BCAR3 AADAC ELAPOR1 GLS OSTM1 COQ8A CAV2 DST ACSL1 MACROD1 GUSBP3 KLHL3 MN1 SFRP1 MYH10 NEDD4L ADCY1 IARS2 FHL1 ABCA1 P2RY13 PDE3B ZBTB18
TCAF1 ELP1 EML4 CPM IGF2BP3 PLS1 ITPR3 RBM26 AP1S2 RDX FRY DPYD CPS1 CD163 SERPINA7 GAS1 POGK ST18 LECT2 ATMIN RASA4 REC8 UBE2D1 KCTD14 NEAT1

Decreased expression (250):
S100A7, KRT5, AQP3, KRT14, KRT13, FABP7, KRT19, PI3, HOPX, S100A8, CXCL8, KRT15, S100A2, KRT6B, MAL, CD9, TCTA, TRIM29, KRT6A, S100A9, SPRR3, CSTA, KRT17, PTN, PDZK1IP1,
NEBL, SERPINB5, RHCG, ID3, CXCL14, EMP1, CALML3, LY6D, ID4, CLDN7, CRYAB, TUBB2A, COPS7A, BBOX1, TXNDC9, SCRG1, VAMP8, KLK10, KRT16, MBOAT7, CRABP2, SPINT2, FAM107A, ISG20, SERPINI1,
XPO7, BAMBI, CRNN, FRZB, TUBB2B, SPRR1A, SPRR2B, CLCA4, DSG3, COXFA4L2, RGCC, SCNN1A, SEL1L3, ASCL1, E2F2, CYB5A, KLK11, SPON1, TMEM14A, MEF2C, MALL, SERPINB6, KLK12, PCSK1N, VSNL1,
SYNE3, LCN2, ADIRF, CLDN10, PKP1, SPINK5, DOK5, PDE4B, SPRR1B, TBX2, NOTCH3, FGFBP1, MSMO1, G6PD, KLK13, ZNF544, SNCA, BPGM, SERPINA3, SLC4A1, SPRY4, ALAS2, SLC1A1, SFN, POLR2I,
P3H2, UBE2J1, CLTB, GYPC, SLC2A5, BHLHE41, JPT1, CDC42, S100A14, PITX1, CALCA, PRR5, GRB7, ANXA2, BLVRB, BMP7, SLPI, TMPRSS11D, LYPD3, WSB2, HSPA8, CIAO3, SERPINF1, FOLR1, TGM3,
NTRK2, RELB, KCNJ16, MIA, NQO1, EMX2, SERPINB3, EPB42, STOML2, PRDX2, RCAN1, RABAC1, CSTB, IGFBP2, LGALS9, CAPNS1, SOSTDC1, RFC5, PEX5, SLC6A8, ASS1, LMAN2, CCK, TFPT, KLK6,
TNFAIP6, MAP2K6, TSPAN6, PRUNE2, FOXC1, KLK7, GLRX5, MB, PCSK1, CHAC1, GMFB, SNRPD3, MSRB1, RFNG, UCHL1, NAGK, SERPINB1, BPIFA1, MZB1, NRN1, F12, SATB2, RAMP1, PF4, SSR4,
STON1, VRK3, WFDC2, RPL36AL, CSRP2, GAS2L1, DCUN1D1, DDAH2, GULP1, RARRES1, COX6B1, ADAMTS1, PELI1, AMDHD2, RPP40, ITM2C, HMBS, CRCT1, ALDH3B2, ETHE1, ATP5MC1, SRPX2, RFXANK, PRDX1, PSMC1,
NDUFA9, GJA1, DRG1, ETFB, NDRG1, MRPS7, GPRC5A, PITPNC1, EIF3K, ANGPT1, PRKD3, TEX10, GTPBP8, GUK1, ENOPH1, R3HDM4, CD59, APBB1IP, MRPS18A, IMPA2, NDUFB7, PDHX, OSTF1, EHD3, SLC47A1,
CBR3, NPM3, ANO10, MYL4, CLDN8, UQCRC2, PRPF4, UQCRH, CETN2, TRIM16, TALDO1, GFUS, PSME2, MMP10, SNU13, LBH, ABHD5, DRC9, CLIC1, RBX1, GATD3, FGGY, NMRK1, COMMD9, HACL2
